Organism: Homo sapiens
Source: Harmonizome dataset LINCS L1000 CMAP Chemical Perturbation Consensus Signatures
Set type: small molecule perturbation
Association: gene-small molecule associations by differential expression of gene following small molecule perturbation
Measurement: gene expression by L1000 assay

Increased expression (224):
RBM6, BTN2A2, BTN2A1, COL15A1, UIMC1, KMT5B, DCTN6, CYTIP, TUT4, EXOC2, CAPN7, NSMCE4A, LSM1, TSFM, MYLIP, RPS3, SLC35B1, BTG1, TGDS, DYNC1LI2, YES1, NASP, STX18, RSRC2, RBM5,
RPAP3, MCM2, FNBP4, ARL2BP, UPF3A, ZNF274, DLG1, SCFD1, ERCC5, PRCP, RAB2A, RTCA, UXT, UFL1, ZNF768, KIF5B, TINF2, NKTR, USO1, GNA11, ANKS1A, MED1, BCCIP, NMD3, LMBRD1,
ZNF75D, MBTPS1, ZNF175, SRSF4, ABI1, TFG, THAP9-AS1, PIGK, RFX3, RWDD3, GCNT1, RPL35A, BTN3A2, CENPC, CLIP1, PDIA4, ZBTB1, OLFML3, RBM7, OLFML2B, RCHY1, MED17, RPS20, TP53BP2, SCP2,
BTN3A3, NDUFS4, TBC1D19, EDRF1, NDUFAF1, CDYL, LAPTM4B, TCERG1, ALDH18A1, TAP2, POU2AF1, RBM23, DNAJC10, LUC7L2, ANAPC5, ASXL2, CCL13, OSBP, SENP6, LRP12, SMC3, MTO1, PRPF18, SF3B1, RPL11,
BDH2, B4GALT4, UBE2V1, ALX1, HOXB2, WIPI1, RPL24, NME7, TSC22D1, ABITRAM, SIK2, SCAF8, BTN3A1, RPS8, BEX4, ATAD2B, RAB28, AIFM1, FAM149B1, COPB1, CALCA, EZH2, SMNDC1, ZCCHC8, LIMA1,
ZFP36L2, SNIP1, RPL36AL, BAG4, PSMD9, MTMR4, ZBTB35, RPS7, ZNF135, MYCBP, MAN2A1, RHEBP1, COQ10B, NCK1, PELO, BBS9, CD40, NAA15, EPOR, TTC28, ARGLU1, PTS, MAGEH1, MSL3, SNAPC1,
MCF2L, NR1H3, RIT1, CTAGE9, RNLS, CD200, PNN, FBXL4, BTG3, PLPBP, TM2D1, RPS16, TNPO3, TJP1, BLTP1, MARK1, SPG11, SYF2, MON2, PPT2, PPWD1, SEC62, ATP2B4, PIBF1, CD69,
ZNF516, AKTIP, CACYBP, ACOT13, NMRK1, EGFL6, HADHB, SECISBP2, PHKB, CAT, MAPK9, DDHD2, MXI1, MARCHF5, ASCL1, SIAH1, MAP2K6, SERPINH1, PEX1, CLCN3, THOC1, CCS, RPS29, MFN1, ZDHHC11,
ING3, MAP9, SIAH2, ACADM, MEF2D, GNAI3, MPC2, RFC4, GMCL1, SDHD, LRBA, AVIL, PDGFRA, IBTK, DAAM2, PGR, AHCYL1, PLXDC1, ARMCX2, RAB9A, MITF, EYA3, PRKRA, MSANTD2

Decreased expression (370):
MCAT, NOC4L, ANGPT4, ADAM11, ZC3H3, TTLL12, HTR1A, LTB4R, PRR34, CRYGA, H1-3, BAIAP2, KRT85, FBXL18, CACNG1, SMPD2, PRKCE, PITX3, TECR, GPC5, LMF2, CEBPA, PRKAR1B, LRTM1, PPP1R2C,
SPI1, BTNL2, NTRK3, OR10J1, SLC4A8, TRABD, HGH1, PCIF1, FOXRED2, MAPK11, GRM2, MAPK8IP2, P2RX2, TNFRSF11A, DNMT3L, FKBP8, ZFP36L1, TPRA1, IL9, ARR3, MAZ, SLC16A3, SF3A2, PPDPF, NUP214,
SURF2, GRIN1, RAB11FIP5, CHRND, REEP2, ABCB8, SPPL2B, CEND1, SLC4A3, LYZL6, SHH, WDR62, MAP3K3, ADGRB2, CENPBD2P, CNNM3, TMEM177, NACAD, SYTL2, LYL1, BOP1, TEAD4, RLBP1, ABCD1, MAP3K10,
ABO, PES1, SNCB, HGS, TNPO1, TULP2, KCNN1, LINC01587, TGFB2, OR3A1, XAB2, CTSW, CA5BP1, OGFR, C1orf21, PNMA2, NCS1, EFHD2, SLC52A2, GRK4, RHOG, ZBTB48, MT1HL1, H2AP, ABCC8,
B3GALT1, INSL6, CCL1, FSD1, ADRM1, ST8SIA2, ACOT8, TXNRD2, CACNG4, KIF1A, COQ6, LHX2, MBD3, YTHDF1, SORBS3, THOC5, RSPH6A, JMJD4, SLC12A5, ERI3, CATSPERG, GNRH2, SRRD, MCHR1, B3GALT5,
H2AC18, LRP1B, DPM2, PRLH, PKMYT1, PLXNB2, EPB41L4A, SH2B2, PLEC, EYA4, TGFB1, SGF29, FUT3, LORICRIN, SHC3, PRPF6, CNNM1, SLC29A3, EEF1A2, POLE, EMC9, UBE2O, EPCIP, SLC25A22, SMAD5-AS1,
TFEB, SCNM1, CPA4, PRM1, GUCY1B2, RNF216, TP53AIP1, DPEP2, CUX2, MEGF6, PPY2P, TEF, GALR3, CORO7, SCN2A, SH3GL1, CC2D2B, ZNF79, PRKCA, INTS7, EDC3, SPHK1, APOBR, ENTPD6, ADAP1,
FUT6, LRRC3, PTDSS2, RAB11B, CLDN11, FGFR4, GCAT, PYGB, GJB3, GRIA3, RGS12, TRIM36, APOL5, UTF1, PTPA, GPC1, SPOCK1, MAPT, STOML1, GLB1L2, SLC24A2, SIDT1, ZNF324, P2RY4, SYNGR4,
EXT1, SCN8A, MCM5, GABRB2, PDE11A, AHDC1, SOX21, SNAPC4, NOL3, DOC2A, MVK, ITPK1, G6PC3, SCN1B, ADAMTS13, PTGER1, TRIM46, CLN6, BIK, KCNIP1, GRID2, HSF1, CCNK, HCK, CACNA1E,
MTMR10, SH3GLB2, EPHB2, HMGXB3, YWHAH-AS1, DRC4, H4C1, SPTB, IRX4, HSF4, PRAMEF11, CALCR, MAN1B1, TXN2, REEP4, TAB1, LAMB4, CDON, FNDC4, PPCDC, PDGFA, DNAJC11, VWA7, SCAMP4, GNMT,
PCDH8, H1-1, NCAPH2, OXCT2, KIRREL1, PRSS50, DSC1, CAMK4, PSMF1, EFR3A, WWC1, MYCNOS, EXOSC4, RPL13P5, B3GAT1, OTUD7B, DUS1L, EPHB4, CHST10, CHAF1A, BLM, CCK, IZUMO4, NF2, CRCP,
FAM90A1, BFSP2, NPHS1, VWA1, PGPEP1, TEX28, PODXL2, TMED3, LRP3, NR2E1, RNF40, KMT2B, INPP5K, ERC2, ROGDI, LSP1, THOP1, MYBPC1, GRINA, KCNE1, SHARPIN, ACVRL1, CDKL5, PLA2G5, COL9A1,
PYCR3, GTF3C4, SLC1A7, CDCA3, GJA5, TM4SF5, DDRGK1, PGM5, BRME1, BSG, PDLIM7, PCDHGC3, NAA80, SH2D3A, BBLN, NRXN2, FLAD1, POLD1, ADGRE1, PMEPA1, THAP4, R3HDM4, WNT1, SLC9A2, CA5A,
JPH3, OR10C1, DPF1, DDX31, CELSR3, OCM2, PAPOLB, RNF2, BTNL8, SH3TC1, MYH7, KCNJ1, LZTS1, CCR3, PXMP4, KIR2DL1, MLN, IL18BP, EPHA5, TLX3, TEX264, RECQL5, HSD3B1, NECAB3, CRIP2,
GRIK3, SLC22A14, CABIN1, CSNK1D, SPINT3, LMAN2L, FBXO41, APOC2, DECR2, TACO1, PIK3R5, NDUFA9, CATSPERZ, MRPL2, PIN1P1, SDHAF1, HIP1R, ARHGDIA, RUSC2, ZNF544

Gene list: BRD-K56428170
